Organism: Homo sapiens
Source: Enrichr library LINCS L1000 Chem Pert
Set type: genes differentially expressed after treatment with a drug or compound
Resource: https://clue.io/

Up-regulated or higher (91):
ADD3, ADIRF, AHNAK, AKR1C3, ALDH3B1, AMOTL2, ATF3, ATP1B1, BEX1, BEX3, BST2, CCNG2, CDKN1C, CELF2, CFB, CKB, COL11A1, CRYAB, CYP4B1, DDX17, EFNA1, EFS, ERBB2, ERBB3, FADS1,
FCGBP, GABARAP, GBP2, GSTA4, GSTP1, H2AC6, H2BC5, HCFC1R1, HMGN3, HMOX1, IGFBP5, IRF9, ITPRID2, KRT19, LMBRD1, LOX, MAF, MARCKSL1, MATN2, MINDY1, MVP, MXI1, MXRA5, MYLIP, MYLK,
NEFL, NFKBIA, NIPSNAP1, NUPR1, OLFML2A, OPHN1, ORAI3, OSR2, PDCD4, PDLIM4, PHGDH, PLAAT4, PLSCR3, PRAF2, PYGL, REEP1, RETREG1, RNASE1, SALL2, SERPINB9, SHC1, SKAP2, SLC35A3, SOX4, SSPN,
SST, ST6GALNAC2, SULT1A1, TAX1BP3, TCTA, TM7SF2, TMEM135, TMT1A, TPP1, TSPAN7, UCP2, VAT1, WDR45, WNT5A, XIST, ZW10

Down-regulated or lower (99):
ALDH1A3 ANP32E AQP3 BAG3 BIRC5 CCNA2 CCND1 CDC20 CEMIP2 CHST2 CKS2 COL4A1 COL4A2 COL6A3 CST7 CXCL1 CYP1B1 DDX3Y DKK1 DTL DUSP2 DUSP4 DUSP6 ECT2 EFHD2
EMP1 ENOPH1 ENPP2 FABP4 FABP5 FAM3C FANCI FEN1 FGFR1 FKBP11 FOSL1 GINS2 H2BC8 HELLS HMGA2 HOPX HSPA8 HSPH1 IER3 IGFBP7 IGHM IGL ITGB5 LTF MAD2L1
MELK MEOX2 MGLL MICAL2 MMP7 MTCL1 MYBPC1 NAA15 NFIB NOLC1 NOP16 NT5E PAICS PBK PCOLCE2 PHLDA1 PHLDA2 PLK1 PMM2 PNP POLE2 RAN RFC2 RRM2 S100A2
S100A9 SFRP1 SLC43A3 SPARCL1 SPRR1A SPRY2 SPRY4 STK17A SYNCRIP TACC1 TACSTD2 TCL1A TEX10 TFF3 TLR4 TM4SF1 TOP2A TSPAN5 TUBB2A TUBG1 TXN TYMS TYRP1 UBE2C

Set: LJP009 A375 24H-dabrafenib-0.37
